Gene list: Hnrnpa2B1 Accumulates Granules Ipsc-Derived GSE86043 1
Species: Mus musculus
Database: Enrichr library RNAseq Automatic GEO Signatures Mouse
Study: GSE86043
Set type: genes differentially expressed between conditions of a GEO RNA-seq study

Up-regulated or higher (250):
Arpp19, Ttc27, Cldn11, Cep135, Sfrp5, Dnajb11, Spsb3, Gna13, Gm15387, Ctss, Gba1, Igsf1, Flnc, Ctsd, Ncbp2, Adam9, Mtf2, Tmem183a, Dnajc10, Gigyf2, Col9a3, Stx7, Nnat, Phip, Ppp1r3g,
Tasor, Gm3696, Ythdc2, Zfp62, Washc1, Gm4045, Fastkd2, C1qc, Tasp1, Eif3j2, Smarca1, Ermp1, Stab1, Magt1, Fxyd6, Slc1a3, Lars1, Vps13c, Exoc5, Htr7, Lpcat2, Gpn1, Ltc4s, Kat8, Pyurf,
GM20388, Map3k2, Gm6710, Cwf19l2, Slc39a12, Sergef, Purb, Rpl10a-ps1, Plac9, Nr3c1, Flvcr1, Col4a2, Bach1, Col11a2, Srsf7, Mplkip, Smim15, Slc6a20a, Itm2c, Gm2897, Syne1, Carhsp1, Gpm6b, Sirpa, Il10ra,
AW822252, Gm15500, Bod1, Adamts6, Stom, Aff4, Tm9sf2, Entpd5, Chtf8, Map3k3, Ubr5, Fcrl2, Apba3, Pms1, Zscan26, Tmem47, Abcc3, Clgn, Glud1, R3hcc1l, Fabp7, Rims2, Ip6k1, Lmnb2, Pcsk1,
Slc12a2, Lama4, Gm9790, Gm7488, Vta1, Gm10275, Gmppb, Mdn1, Ring1, Ly6c1, Atf3, Ccdc43, Atg14, Zfp740, Ppt1, Mag, Sdf2, Zbtb11, Ddhd2, Chpt1, Taf1b, Klc4, Id3, Ipo8, Tmem119,
Col16a1, Ccdc117, Ly6h, Lamp2, Gpt2, Reln, Bag4, Cd83, Macf1, Armc8, Col4a1, Pgap1, Arhgap5, Arln, Sv2a, Cd300c2, Rpa2, Rexo4, Mob1a, Dgkq, Trmt6, Cmtr1, Cggbp1, Enpep, Gnai3,
Cops8, Mrpl3, Slf2, Tppp, Papss1, Ppp1ca, Wdr6, Spg21, Abca1, Ddo, Mlc1, Paip2b, Guf1, Hnrnph1, Slc25a15, Phtf1, Rev1, Mindy2, Col4a5, Tapt1, Rttn, Hexb, Ctsb, Ro60, Akr1b10,
Zfp109, Tusc3, Crkl, Gm15427, Fads1, Smim26, Mab21l1, Usp7, Zgpat, Gabrg1, Prnp, Hnrnpa1, Atrnl1, Sgk1, Icam1, Sf3b1, Cemip2, Stx5a, Agps, Hipk3, Sntb2, Mat2a, Acadvl, Abcg1, H2bc21,
Wsb2, Vps26a, Gm6863, Nbeal1, Wls, Pithd1, Zfp729a, Adamts1, Lipa, Trim17, Tmem106b, Ttc5, Bcl2a1b, Prkdc, Col11a1, Cyth2, Atp9b, Lrba, Atp5f1e, N4bp2l2, Rmdn3, Tcf20, A830018L16Rik, Adam17, Decr1,
Ahnak, Ftl1, Clcc1, Rgs2, Golga7b, Gm10288, Lats2, Sms-ps, Cyp2d22, B330016D10Rik, Spry4, Zfand6, Snx6, Jmjd6, Mtmr10, Atm, Trappc4, Vhl, Fam181a, Zfp644, C1qa, Atg2b, Prpsap1, Trem2, Cst3

Down-regulated or lower (250):
2310061I04Rik, AA986860, Abcg4, Abitram, AC152063.15, Adam19, Adam23, Aldh7a1, Ankrd24, Ap1s3, Apbb1ip, Arhgap33, Arhgdia, Arhgef1, Arl8a, Atp5f1d, Atxn2l, Auts2, B3galt1, Bag3, Bcl9l, Begain, Bmyc, Brsk1, Ca7,
Cacng7, Camk2n2, Camta1, Card9, Cavin2, Ccdc171, Ccdc62, Cd300lg, Cdh3, Cdk5r2, Cdkn1c, Celf5, Cfb, Cic, Cntnap2, Coro6, Cox16, Cplx1, Ctnna3, Ctxnd1, D3Ertd751e, Deaf1, Dgka, Dhcr24, Dio2,
Dlg5, Dlgap1, Dlx6, Dnajb2, Dock2, Dot1l, Dusp11, Dvl3, Dym, Dzip3, Egr1, Endov, Entpd7, Erc2, Etl4, Etnppl, Fa2h, Fam163b, Fam193b, Fam222b, Fanci, Farp2, Fbf1, Fbxo32, Fndc1,
Foxo1, Frmd5, Gabra2, Gjc3, Glrx2, Gm10118, Gm12696, Gm12896, Gm14443, Gm17076, Gm19114, GM21750, GM42742, Gm5380, Gm6136, Gm6480, Gm8855, Gng3, Gpc5, Grid2ip, Grin2c, Grin2d, Grip2, Gstm1, Gstm6,
H1f10, Hacd1, Hapln4, Heph, Hipk2, Hnrnpa2b1, Hnrnpd, Hnrnpul1, Hoxc6, Hoxc8, Id2, Iglon5, Ina, Inpp5k, Iqschfp, Kdm3a, Kdm6b, Kirrel3, Klhdc7a, Kmt2b, Lcor, Ldlr, Leng8, Lgi1, Lgr5,
Limk1, Lims1, Lmtk3, Lsamp, Macrod2, Map6, Mapk1ip1, Mast1, Mbd6, Mboat7, Mnt, Mob3b, Msi1, mt-Nd1, Muc6, Myoc, Nacad, Nectin1, Nefh, Nefm, Nfic, Nfix, Nkain2, Nos1ap, Nr1d1,
Nrsn2, Nrxn1, Nrxn3, Nucleolin, Olig2, Pacsin1, Pak5, Pard3b, Pcdh15, Pcdha12, Pcsk1n, Peg3, Pet100, Pex5l, Phospho1, Pigz, Pip5kl1, Pla2g3, Pld5, Plekha5, Pmvk, Prima1, Prkn, Prrt2, Rab37,
Rai1, Rbfox3, Rbm33, Rcan2, Rgma, Rgs6, Rida, Rassf4, Rnf208, Robo1, Rpl36a-ps2, Rpl5, Rps3, Rtf1, Rtn3, S100a1, Scd1, Sclt1, Scrt1, Scrt2, Sdc3, Sema4g, Serpine1, Setd1a, Setd1b,
Shank1, Shank2, Shank3, Shisa6, Shisa7, Slc25a23, Slc7a10, Slc9a8, Snapc5, Sncb, Snhg11, Snx24, Sorbs3, Spaca6, Sqle, Stambp, Taf9, Tbc1d9b, Tgfb1i1, Thnsl1, Tlcd3b, Tmem184b, Tmem44, Tnrc18, Tns2,
Tpm2, Trap1, Trpm3, Ttyh3, Tyms, Ubald1, Uqcrq, Vgf, Vmn2r1, Vmn2r55, Vsnl1, Vwa5b2, Wipf1, Wipi1, Wiz, Wwox, Ypel4, Zc3h4, Zc3h6, Zfp385a, Zfp609, Zfp703, Zmiz2, Znrf1, Znrf3
